Organism: Homo sapiens
Source: Enrichr library HDSigDB Human 2021
Set type: gene signatures collected for Huntington's disease research
Resource: https://www.hdinhd.org/

Genes (564):
TMC7, PCDH15, GSTA5, SLC34A3, BFSP2, CD160, BMP2, TIMELESS, OR51E2, SLC6A11, GLRA1, ALDOC, NT5C1A, NHLRC4, PTN, ZNF726, RCN2, LRMDA, RHOJ, PLS1, CD28, PIM1, IFI44, GPER1, THEMIS,
H4C9, NNAT, ACAP1, IFIT1, H3C13, LDLRAD3, FRAT2, TIFAB, LPAR6, OAS2, PKN3, DLL1, RXRG, CDKN1C, KLK6, IP6K3, CYB5D1, KIF13B, GALNTL6, FANCA, BMX, SPATA13, TMEM102, ACOT2, WNT9A,
BDKRB2, FOSL1, C4A, LIF, PALM2AKAP2, CALM1, POU6F2, OASL2P, H4C13, ISG15, IL17RB, PRRG1, NAT2, PET117, ABCC12, STYXL2, PRR18, SLC24A4, RBP3, UCP3, COL9A2, KCTD11, MAPKAPK3, MTR, QDPR,
SHCBP1L, BAMBI, PDZPH1P, GPR25, TSBP1, KYNU, NIPAL1, IL2RG, PPP1R1B, S1PR1, EXD1, MT2A, IFI35, TRIM64B, TTYH1, SEMA6A, TYR, PPP1R17, DEPP1, STARD3, TRIM51, GADL1, RNF43, ARID5B, IL33,
DDX3X, GFAP, POU4F3, DEPDC7, C1QTNF3, CLEC12A, TNFRSF10C, SERPIND1, NOTUM, MAGEB4, UGT8, GRHL2, CBLN3, DMKN, RASAL2, SERPINA9, SEC22C, EN1, ASPA, TMC3, RIPK4, SCN4B, GLOD4, KCNK13, CLDN14,
KCNK5, BARD1, NIBAN2, LGI4, SIX6, GPC2, MUC1, NFE2L3, SLC27A1, UNC5B, MCUB, HSD11B1, EPN3, COLEC11, SLC4A4, SOCS3, EIF4EBP2, NDP, ACTL10, C1QL2, PYHIN1, CPB1, IL22, CLMN, SLC66A3,
C3, DUSP19, ACP7, EFHD1, TOX, ALDH3B2, TBC1D16, MYOC, ZNF595, MYOM1, ENPP3, TPRKB, SYT12, TNMD, H2BC8, NREP, CHI3L1, KCTD14, H2BC21, LPXN, GCK, LFNG, TNFRSF10D, IL17RE, FHL2,
IGF2BP2, CRIPTO, OASL, DEPDC1B, XRCC3, SLC1A2, DDX3Y, AGT, POLR2A, HTR2B, NDRG2, RAB37, APOL4, NLRC5, C4B, PRNP, DYNLL2, IFFO2, LRRC74B, ADNP, MX1, H4C12, MAGEB1, GREB1, H2BC6,
KCNJ14, CCDC121, C4B_2, H2BC5, H2BC10, LAMA2, DIO2, TMEM164, TRARG1, AIM2, SH2D2A, ZNF716, RASAL1, CA8, PAQR8, CTSK, TRIM51G, H4C14, HS3ST3A1, MARCHF1, CCDC51, CASQ1, ATP1A2, POC1A, SP110,
SYPL2, ABHD3, KCTD3, IRF8, FRAT1, GPRIN2, SOX3, PTPN18, TLL2, NCKAP5, GABRR2, DRC12, NUAK1, CDK5R2, MOBP, CPLANE2, TRIM77, GPAM, GBP7, SLFN13, USP18, COX7A1, H3C15, ZPBP, LRIG1,
HPSE, DNAH10, TRIM64C, DRC5, GRB7, NAIP, ENDOU, ZNF490, SLC31A2, SMOC1, DMRTA1, ABCA8, PLP1, EPYC, LEFTY2, ARSG, FAM107A, CD300LB, IGSF1, TMPRSS11D, STIL, ZNF117, H3C14, RASL12, ITIH3,
MUTYH, YKT6, ZNF221, RAB20, SLC26A9, DYDC2, MNDA, CARD19, SLITRK6, ARHGAP30, EPHA2, PLD6, PIH1D2, MUC20, CRIPTO3, CEBPA, SLC5A11, CDC42EP4, BPIFB1, FOXM1, CA2, RNF213, H4C1, ARHGEF33, ASXL3,
GJA1, TRIM49D1, PSMC5, BANK1, LRRC75B, PTHLH, CHST14, CACNA2D4, TRIM49B, PHACTR4, HKDC1, KRT1, AHCYL1, CASS4, MASTL, TMC1, SERPINB1, SPATA31F1, IGFBP5, H4C4, CD74, ZNF718, RRBP1, GALNT15, IRGM,
RABGEF1, ZNF488, USP41P, PLXNB1, MMEL1, TRIM49C, GSTA3, TTC21A, ADGRD1, LRRC15, INPP5J, MS4A1, MAGEB6B, APOL2, TPCN2, IRAK3, TM6SF2, TNN, APOL3, CNPY1, BCL3, GABRD, H4C8, BTBD16, ZNF732,
H4C5, SEMA7A, BTBD17, HEYL, XPA, PRR22, DAO, IFIH1, SLC6A9, ITPKB, HRC, NKX1-2, GDF10, H4C3, ESRP1, PEX10, AMH, HDC, SAXO4, GSTA1, TNFRSF13C, GLUL, PRKCD, PCDHGB1, DACH2,
APOD, MX2, PIGA, CSRP1, KRT7, APOE, PEX5L, ATP8B1, PHKG1, ITGAD, SKA3, ILDR1, PROB1, KCNJ5, SLC25A18, GRID2IP, SNTG2, SACK1D, CHDH, KRT9, ACOT1, MEIOSIN, ZNF728, CRACR2B, ASRGL1,
LCAT, MT1X, ACAT2, AGA, CBLN1, ETNPPL, SP100, ST6GALNAC3, MAML2, SACK1B, PHYHD1, LPO, DUSP23, P4HA3, PPL, ARHGAP8, SDC4, TMEM150A, NGFR, FAT2, NEK10, DEPDC1, ATP2A3, SNAI2, ERBB3,
JMJD7, GRIN2C, SLC9B1, SLC6A12, FOXJ1, FAM186A, TRIM43B, PLEKHO2, SLC7A10, THSD1, RAG1, ZNF284, F3, ENTPD2, CD300E, MAGEB6, CEBPD, GABRA6, DCDC2, H4C6, CYP11A1, RTP4, PIRT, SLFN11, ART3,
SMOX, PLAGL1, SLC60A2, PIEZO2, FRRS1, H2BC4, PNPLA2, DMP1, PPP3R2, PARP14, ATP1A1, BCL2L15, SERPINB10, SP140, BCL2L14, CAPN15, CCRL2, RENBP, H4C16, SFXN5, APOL1, ERICH6, TRIM43, PGM1, PROCR,
TAS1R1, CYSLTR2, TNFRSF10B, FADS1, GALNT2, H4C15, PAQR6, SSC4D, BARHL2, TMEM82, LY6G6E, PTGR2, NAT1, CREB3L2, SLC38A5, SPATA31F2P, SP140L, ZDHHC12, ZNF90, MMP9, RAD51AP2, GALNT3, SMTN, MAGEB2, SLC7A11,
ACY3, PDLIM2, ITPRIPL2, CBS, GSTA2, TSPAN2, TMEM63A, TRAPPC3, DLL3, CYP2B6, SLC6A2, PEMT, HS3ST3B1, SOX7, MMS22L, MAT1A, PRKAG3, H1-0, RAB44, TNFRSF10A, CALR4P, TRIM64, ARRDC2, PCP2, CABLES1,
TNFAIP6, GATA3, PPP1R1C, TRIM49D2, HTRA1, TOX3, H4C11, CYP2J2, IFIT1B, CRTAM, PHF11, TNNT2, ELN, TEKT4, BUD13, RAD54L, DBH, MYH2, KLF2, NEK2, VWA1, SAMD9L, PROX1, H2BC7, CLP1,
LEFTY1, TTLL8, HMGA2, RNF112, ZNF708, CXCL9, SP9, HOMER3, TRIM49, PNPLA7, GBP4, PIGR, H4C2, LRCH3

Set: Genes Changed In Pons Of ATXN3-dupKI HOM Mice GSE117605
Study: GSE117605
